Set: BRD-K37687095_AZD-8330_MDAMB231_3_h_0.04_um
Species: Homo sapiens
Database: Harmonizome dataset LINCS L1000 CMAP Signatures of Differentially Expressed Genes for Small Molecules
Set type: small molecule perturbation
Association: gene-small molecule associations by differential expression of gene following small molecule perturbation
Measurement: gene expression by L1000 assay

Increased expression (31):
- ACKR3 (atypical chemokine receptor 3)
- ADD3 (adducin 3)
- AKR1C2 (aldo-keto reductase family 1 member C2)
- ANXA4 (annexin A4)
- C2CD2 (C2 calcium dependent domain containing 2)
- CDH11 (cadherin 11)
- CIAO3 (cytosolic iron-sulfur assembly component 3)
- DEPTOR (DEP domain containing MTOR interacting protein)
- FBLN1 (fibulin 1)
- HLA-DQA1 (major histocompatibility complex, class II, DQ alpha 1)
- HSPA2 (heat shock protein family A (Hsp70) member 2)
- IL1R1 (interleukin 1 receptor type 1)
- KDM5D (lysine demethylase 5D)
- NR3C1 (nuclear receptor subfamily 3 group C member 1)
- NUPR1 (nuclear protein 1, transcriptional regulator)
- PENK (proenkephalin)
- PHGDH (phosphoglycerate dehydrogenase)
- PLPP3 (phospholipid phosphatase 3)
- PSAT1 (phosphoserine aminotransferase 1)
- RAP1GAP (RAP1 GTPase activating protein)
- RPS4Y1 (ribosomal protein S4 Y-linked 1)
- SATB1 (SATB homeobox 1)
- SCD5 (stearoyl-CoA desaturase 5)
- SERINC5 (serine incorporator 5)
- SPINK1 (serine peptidase inhibitor Kazal type 1)
- STXBP6 (syntaxin binding protein 6)
- SULF1 (sulfatase 1)
- TFAP2A (transcription factor AP-2 alpha)
- TMT1A (thiol methyltransferase 1A)
- TSPAN7 (tetraspanin 7)
- UGDH (UDP-glucose 6-dehydrogenase)

Decreased expression (30):
AZGP1, CCND1, DUSP4, DUSP6, EREG, FOSL1, GPX1, HBEGF, HMGA2, IER3, IGFBP2, LAMC1, LGALS1, MCAM, MMP9, MYC, PHLDA1, PHLDA2, PIP, PLAAT3, PRG2, RRM2, SFTPB, SLC16A3, SNCA,
SPARC, STX1A, TUBB2A, TUBB6, UAP1
